Set: Panobinostat JJN3 4hr-10nM GSE56623
Species: Homo sapiens
Database: Enrichr library RNA-Seq Disease Gene and Drug Signatures from GEO
Study: GSE56623
Set type: genes differentially expressed between conditions of a GEO RNA-seq study
Resource: http://www.ncbi.nlm.nih.gov/geo/

Up-regulated or higher (498):
ABHD2, AC010970, ACTN4, ADAM9, ADD1, ADD3, AFF1, AFF4, AKIRIN1, ALDOC, APAF1, API5, APLP2, APMAP, APP, ARF3, ARID3B, ARL6IP1, ARNT, ARPC2, ARPC5, ASAP1, ASF1B, ATG2A, ATP2C1,
ATP5F1B, ATP6V0B, ATP6V0D1, ATP6V1A, ATP6V1C1, ATXN1L, B2M, BAZ2A, BCL2L11, BCORL1, BICD2, BIRC3, BLCAP, BMF, BMP2K, BMP6, BSG, BTG2, BZW1, CALM1, CALM3, CALR, CALU, CAMK4, CAMLG,
CAP1, CASP3, CBL, CCND3, CCNE2, CCPG1, CDC25B, CDC37, CDC50A, CDCA2, CDKN1A, CDKN2C, CDS2, CEACAM21, CHCHD7, CHD4, CHMP1B, CITED2, CKS2, CLCN3, CLDND1, CLIC4, CNN2, CNNM4, CNOT8,
COPA, COPB1, COPB2, CORO1C, COX7A2L, CPD, CPEB4, CPNE3, CPOX, CREG1, CTR9, CYB5R1, CYFIP2, CYTH1, DAAM1, DDIT4L, DENND2C, DHX29, DMXL1, DNAJB1, DNAJB11, DNAJC1, DNAJC5, DPM1, DPYSL2,
DYNC1H1, DYNLL1, DYNLL2, EEF1A1, EEIG2, EFNA3, EFNB2, EHD1, EHD4, EIF4A3, EIF4EBP2, ELOVL4, ELOVL5, ELP2, ENC1, EPG5, ERGIC1, ESYT1, EXT1, EYA1, EZR, FAM111B, FAM117A, FAM53C, FAM91A1,
FARP2, FBXO33, FDFT1, FGFR1, FGFR1OP2, FLNA, FUCA1, FYTTD1, GABRB2, GADD45A, GDE1, GGH, GLRX, GLS, GLUL, GM2A, GNAI2, GOLGA7, GRB2, GSKIP, GTF2B, GTF3C1, H1-0, H1-10, H2AX,
H3-3A, H3-3B, HADHA, HADHB, HDAC3, HECTD3, HERPUD1, HEXIM1, HEY1, HIPK1, HLA-DQB1, HLA-DRA, HLA-DRB1, HLTF, HMCES, HMGCR, HMGCS1, HMMR, HNRNPA2B1, HNRNPC, HS2ST1, HSP90AA1, HSP90AB1, HSP90B1, HSPA1B,
HSPA5, HSPA8, HSPH1, HTT, HYCC1, HYCC2, HYOU1, ICE1, ID2, IDH1, IDI1, IDS, IER2, IER5, IFFO2, IGF2R, IGKC, IGKV3D-15, IGSF8, IK, INPP5K, INSIG1, IRF4, ISG20L2, ITGB1,
ITM2B, ITM2C, JAK1, JARID2, JPT1, JUN, KCTD5, KDSR, KIAA0040, KIDINS220, KIF14, KIF1C, KIF21B, KLHL24, KLHL7, KMT2C, KPNA2, KRAS, LAMP2, LAPTM4A, LCP1, LITAF, LMBRD2, LMNA, LMO4,
LRIG1, LUZP1, LYN, LYSMD3, M6PR, MACF1, MAN1A2, MANF, MAP1LC3B, MAP2K1, MAP2K3, MAP3K3, MAPKAPK2, MAPRE2, MAX, MBNL1, MBNL2, MCL1, MDH1, MEF2C, MEGF9, MGAT2, MGAT5, MIB1, MICB,
MITF, MKNK2, MLEC, MMUT, MPRIP, MPZL1, MSMO1, MSN, MSRB1, MT-ATP6, MT-ATP8, MT-CO1, MT-CO2, MT-CO3, MT-CYB, MT-ND1, MT-ND2, MT-ND3, MT-ND4, MT-ND4L, MT-ND5, MTATP6P1, MTHFD2, MTRNR2L12, MYBL1,
MYH9, MYL12A, MYL12B, MYL6, NARF, NCAPD3, NEK2, NEU1, NHERF1, NIPAL3, NOMO1, NOMO2, NOSIP, NOTCH2, NPC1, NT5C3A, NXF1, NXPE3, OAT, OAZ1, OXCT1, OXR1, P4HB, PABPC1, PAPSS1,
PAQR3, PBXIP1, PCDH9, PCYOX1, PDE4DIP, PDE7A, PDIA6, PDPK1, PER1, PGK1, PI4K2A, PIK3C3, PIK3R4, PITHD1, PITPNA, PJA2, PKM, PKP2, PLA2G15, PLEC, PLEKHA8, PLEKHB2, POGLUT2, POLR1F, POLR2B,
POU2AF3, PPIB, PPP1CC, PPP1R10, PPP1R15B, PPP1R2, PPP2R1B, PRDX1, PRDX2, PRDX6, PREPL, PRKACA, PRKCI, PRKDC, PSMB4, PSMD2, PTDSS1, PTGER4, PTPN1, PTPN13, PTTG1, PTTG1IP, RAB11FIP1, RAB30, RAB31,
RAB6A, RAB7A, RAB8B, RALGAPA2, RANBP10, RAP2A, RARS1, RB1CC1, RBBP5, RETREG3, RFC1, RGS1, RGS2, RHOC, RIOK3, RMC1, RNF114, RNF24, RNMT, RO60, RP1-152L7, RPA1, RPL19, RPL26, RPL41,
RPL5, RPL9P8, RPS10, RPS11, RPS14, RPS20, RPS27, RPS3A, RPS5, RPS6, RPS7, RRAGA, RRM2, RTCB, RTF1, SAMD9, SAP130, SBNO1, SCARB2, SCOC, SCPEP1, SDCBP, SDHA, SEC23B, SEC24D,
SECISBP2L, SEL1L, SESN1, SESN2, SESN3, SETX, SFRP2, SHOC2, SIKE1, SKP1, SLBP, SLC23A2, SLC25A44, SLC31A1, SLC39A6, SLC41A1, SLU7, SMAP2, SMARCA5, SNN, SNX2, SOD2, SPTAN1, SPTY2D1, SQLE,
SREBF1, SRGAP2, SRGN, SRPK2, SSR3, ST13, STAT3, STK17A, STK17B, STK4, STK40, SULF1, SUPT4H1, SYVN1, TAB3, TACC1, TAX1BP1, TCEA1, TCF4, TENT5C, TEX2, TIMP2, TIPARP, TK1, TM2D2,
TMED2, TMF1, TMSB10, TMSB4X, TOP1, TOR1AIP2, TOX4, TP53INP1, TPM3, TPPP, TPR, TPRG1L, TRAPPC4, TRIM26, TSC22D3, TSPAN13, TSPAN5, TUBA1A, TUBA4A, TUBB3, TUBB4B, TUFT1, TWSG1, UAP1, UBA52,
UBB, UBC, UBE2H, UBE2S, UBE4A, UBR4, UQCRH, USP38, VASP, VAT1, VCPIP1, VDR, VIM, VMP1, WDR26, WDR47, WFS1, WLS, YIPF5, ZCCHC17, ZNF217, ZNF622, ZWILCH

Down-regulated or lower (496):
SRRM2, TUBA1C, VARS1, MACC1, NOP16, PCBP1, FUS, RPS15, RPL35A, CHEK1, DDX21, SUMO2, SLC7A5, PPP1R8, FMNL1, IKZF3, REPIN1, CUL1, CYTIP, PES1, XBP1, CYC1, SLC35A4, ITGB8, SLC38A1,
HLA-B, PFAS, KPNB1, ZMIZ1, PPIA, SREBF2, C8orf33, MRPS18B, C1QBP, SFPQ, RPL28, HSF1, NCOA5, PCBP2, MTA2, CIRBP, TSR1, DAZAP1, PRCC, EIF3B, EIF4B, HNRNPD, RBMX, WDR6, CNOT1,
RCC1, TFRC, POGK, XPO1, USP36, TRIM28, PLK1, CTCF, GTF3C2, MAPRE1, TMPO, MRPL3, MATR3, EIF2S2, SLC25A6, JADE1, YBX1, NIP7, NCDN, UBTF, PSMB5, BHLHE22, RCC2, ELAC2, HCFC1,
AHCY, MRPL36, CHERP, HNRNPA1, SHC1, CERS2, PTGES3, UBAP2L, COA7, PARP1, RNPS1, TNRC18, ST3GAL1, EWSR1, MCM4, RPS19, IL27RA, ATP5F1D, SLC7A1, MCM2, RPL7L1, CSE1L, SF3A2, MCMBP, CCT5,
HNRNPL, ATIC, RPS28, POLR3H, RBM39, TM9SF4, ARHGAP11A, MLLT6, CNBP, RP11-2C24, CLPTM1L, CASC3, COLGALT1, RRS1, MRPL12, TPT1, YWHAZ, KDM2A, MFNG, TNPO1, DDX3X, RBM22, ARID1A, SF3A1, MIF,
FAM168B, EIF4A1, CCND2, PSMD11, CD320, SLC35F2, CNOT9, RPL36, BMI1, RPLP2, LMNB1, CHCHD2, SNRPB, GEMIN4, NOLC1, FASN, GPRIN3, RANGAP1, RAVER1, GRSF1, H2AZ1, RPL4, GNL3, MRPL4, VAPA,
WDR82, WDR43, UBE2J1, NUDT3, TNFRSF17, SLC29A1, DNAJA1, PI4KB, SQSTM1, AFG3L2, HNRNPUL1, SYNCRIP, DCTPP1, NUCKS1, CKS1B, G3BP2, RACK1, NUP188, SETD7, TARS1, JADE2, MCM3, MIEF1, IFRD2, RPL23A,
CBX6, SLA, DKC1, PUF60, SRSF2, GTPBP4, AKAP1, PAFAH1B1, PPP2CA, PAICS, SRSF6, SNRPD1, ADAR, RPL13, SON, RPL22, NFKB1, RBBP4, SRSF3, EIF4G2, HNRNPH1, LARP1, CCT3, NOP53, COPS3,
SYNGR2, NUP205, SRPRB, LTAP1, FABP5, SET, EIF3D, PGAM5, CALM2, EIF3A, RPL6, SLC20A1, PCNA, SFXN1, CSNK2A1, PELP1, CDK12, DDX39A, SLC7A6, HNRNPK, SNRNP70, SETDB1, ZNF24, EIF1, PRRC2A,
SAFB, EIF4E, CSDE1, DAZAP2, EIF3C, PPRC1, POU2AF1, SUPT16H, PSME3, ZBTB38, TCF3, SRSF7, CCNA2, ILF3, HMGN2, PFKP, LMNB2, EIF4EBP1, PRMT1, SSU72, ATXN2L, PPAN, HGF, NSD1, PTBP1,
EIF4G1, MYB, JPT2, NUP50, BLMH, RPL18A, RPL13A, BTF3, BCLAF1, EIF5A, CNDP2, BUB3, TRIM47, ADNP, STIP1, MYBBP1A, GRWD1, POLR3E, CCNB1, TUBA1B, USP7, CCR1, GAPDH, EIF3E, SMARCA4,
TNPO2, SZRD1, MEPCE, PUM2, WNT5B, CLUH, RAN, CPSF7, DDX56, POLDIP3, ATP2A2, NPM1, ANP32B, SF1, DDX28, BOP1, SERBP1, TCERG1, RPL27A, CCT2, IGHG1, TRIM65, RPS23, HMGA1, DDX17,
TOR3A, RPS2, AIMP2, VDAC1, TRIM27, MYC, ANP32E, ZFP91, ALDOA, NMT1, GPATCH4, MTDH, MSL1, TBL1XR1, BRD2, THRAP3, ABCF1, GPI, FAS, DHX15, KEAP1, HDGF, NOL11, NFIC, CAPZA1,
STRN4, XPO6, ALYREF, NOP56, YTHDF2, CFAP97, EEF2, MAF, BAG2, RSL1D1, NOP2, FUBP1, PSMD7, ENO1, RAD23B, TIMM13, NAA15, CCT4, TFDP1, VCP, HK2, MBD3, NACA, NFE2L1, CDV3,
MAT2A, UHRF1, GTF2I, YWHAG, LARS1, FARSA, NBN, JCHAIN, AHNAK, SF3B3, YWHAE, IRAK1, NDRG1, DCAF1, MORF4L1, UBE2Z, EIF3J, C19orf48P, PPIL1, TRA2B, PFN1, ASXL1, LSM12, UPF1, NUCLEOLIN,
PA2G4, SEH1L, TYMS, GOLPH3, LUC7L2, SLC16A1, MAPK6, RPL10, CAD, MRPL15, LDHB, RAD21, EEF1D, CDK6, NME2, CAPRIN1, XPOT, DHX9, ORAI2, UBE2D3, AKAP8, RPL29, RCC1L, NRAS, LY6E,
TNS3, ZZZ3, PPP2R1A, UCK2, XRCC6, CHTF8, CTPS1, ATF4, RPL23AP42, WAC, IMP3, MAZ, ZNF706, HLA-C, MCM5, E2F2, POM121, TCOF1, NUP62, DDX39B, ARHGDIA, NDUFV2, HNRNPDL, CCT6A, HNRNPU,
RPL18, LDHA, SPCS3, MRTO4, DDX6, ZNF207, TUBB, KIF18B, PIM2, TXNDC5, KLF13, DOT1L, NUP153, CHTOP, PM20D2, MCM6, SRCAP, SRM, BRIX1, RPLP1, ZNF146, U2AF2, HNRNPM, CBX3, UMPS,
KHSRP, ANP32A, TOMM40, UNC13C, TTLL12, PTP4A1, DNMT1, MDH2, HPDL, DHX30, SLC1A5, WDR36, PRPF8, SMG5, CTBP1, PRRC2C, RRP1B, SRSF1, ARMC6, RPL8, MRPS30, NAA50, RBM3, HSPA9, TRAF3,
SRSF4, MCM7, NCLN, ATP5F1A, RBM12, NOB1, ELL2, PPIF, RCSD1, HNRNPF, GSPT1, USP22, ADRM1, EIF5, HNRNPAB, CENPB, MYBL2, YWHAH, SCD, HNRNPR, POM121C
